# A549 NAVITOCLAX 10NM 24H

Organism: Homo sapiens
Source: Enrichr library Sciplex Drug Perturbation Signatures 2025
Set type: genes differentially expressed after treatment with a drug or compound
Resource: https://jaspar.elixir.no/

Up-regulated or higher (499):
ARL4C, SPINT2, ZNF217, ACTN1, ROCK2, KIF13B, CUX1, PRKCE, NSD2, KITLG, ADAM32, UPF2, STAT3, STIP1, REEP5, EPHX1, FTL, HEXA, CAMK2N1, TLN1, RBM19, KIF14, WIPF2, RPH3AL, CTSD,
U2SURP, ARHGAP18, MYOF, MACF1, IQCB1, SH2D4A, RFX3, GMEB1, ETF1, FTO, RPL23A, NQO1, HADHA, ZFAND5, LMNA, KIAA0232, PTMS, NCEH1, MAN1A2, DNA2, PRKCA, ARHGAP17, DDX46, CAVIN1, TKT,
LRRFIP1, ZC3H3, CCAR1, CYFIP1, RGS3, PPP1CA, ITSN1, PPM1B, EPB41L1, PLEC, TYW1, SMARCC1, AKR1C3, CMIP, AKR1B1, POLE2, KANK1, REV3L, RBL1, DST, CAP1, NAA25, ACTN4, ZNF664, CAPNS1,
KRT19, GPS1, AHNAK2, ATL3, FGFR4, RFX7, LCOR, FKBP14, AFF4, GLS2, NFIB, FTH1, MYO1B, KIF18B, PCNX1, KRT8, ANO6, MSRB3, CCND1, SMIM44, USO1, CRIM1, TACC1, NUFIP1, DUSP3,
PLOD2, RPL32, FAR1, ABCC2, RBM17, ITGA6, TPT1, RBBP7, RABGAP1, UGDH, RPS6KA5, SRPK2, ITPK1, FOXM1, DHCR7, DOCK10, TSPAN14, RHOA, POLR2L, ATG10, WDFY1, NUDC, DIAPH1, U2AF2, NABP2,
RPL4, GANAB, TMEM214, SRGAP1, PHF14, GPR39, SERPINE1, SERTAD2, RBM33, YIF1B, EPB41L4A, ANKRD11, TLE1, TNRC18, RPS24, NPAS2, EIF4G3, PHGDH, MIPOL1, NUFIP2, CAPN2, AP4E1, PLEKHB2, GPC6, ZRANB3,
ALDH3A1, RUSC2, EXOC4, ANKS1B, KDELR1, GPHN, LOXL2, PSME4, SGMS1, GSTP1, SPIDR, KIF3A, MFSD1, DLGAP4, PYGO1, CLIP2, SYNE1, PACSIN2, SYNJ2, HERC4, RBFOX2, AKR1B10, HSP90AA1, UTRN, SAAL1,
AKR1E2, POLK, ATAD5, ARHGAP42, FLNA, RPLP0, KTN1, TNFSF15, PBX3, FLNB, CEMIP2, PUM1, ADISSP, CAPN1, NOSTRIN, CDK12, MAP4, OS9, RAPH1, HIF1A, MRPL12, NSRP1, CCND3, S100A6, EXOC6B,
UBE2Z, CNNM1, UBL4A, MARF1, XPNPEP3, PLAA, BTBD7, DKK1, PSMD3, MAP3K11, PKM, LDLR, SMYD4, CCT3, PTBP3, MGST1, MON1B, SPOP, RARS1, PIAS1, ZKSCAN1, RPL38, CACNB4, AMBRA1, PFN1,
MGLL, SOX9, CEP350, CAMKK2, KDM2A, BRIP1, AXL, PRIM2, PRMT2, AHDC1, ABCC4, SLC35E1, LUC7L3, ABTB3, DNMBP, VEZT, KRT18, SLC7A11, AKR1C1, ARHGAP5, GOLGB1, ATXN7L1, BCL2L1, PPP1R21, PLEKHG3,
ENSA, IL6R, ZNF704, ARHGAP29, LONP1, PRDX1, SEC24A, SEPTIN9, GSPT1, NCKAP1, LNX1, COX8A, ACLY, NRIP1, CFAP97, CBR1, PHF20L1, STAU1, SFTPA2, AKR1C2, PITPNM2, COL5A2, TYW5, SLIRP, HDGF,
KIF4A, NR6A1, DIS3L, NARS2, APP, TNS3, VWA8, SLC2A1, TULP3, EPHB4, DCTN4, G2E3, PRMT1, KLHL23, IER3, MUSK, ARL2, MAP3K8, USP54, RPL35, SCAMP3, MBOAT7, KMT2C, KLHL42, ZBTB35,
MCPH1, MGRN1, EPDR1, PRRC2C, PTPN12, VMP1, TPI1, RBMS2, PPP2R2C, HNRNPLL, LTAP1, ZDHHC14, NRCAM, YIPF4, XPO1, SLC2A6, SLC9A7, UPF3B, NPRL3, PPP4R2, TEAD1, PA2G4, MPG, BICD1, BRAF,
DVL2, PACS1, WDR35, DHX29, LARP4, UBASH3B, PPP2R5E, HELLS, ZXDC, RPS3, MAP7D1, PRDX5, SMG9, GRIPAP1, ACTG1, LITAF, TUT7, RAN, PLOD3, PPCDC, RPLP2, TMTC2, KCTD1, ERC2, WAC,
DPYSL2, GPX2, DYNC1I1, P4HB, EVA1C, SEPHS2, CUEDC1, LDHB, PLCE1, NOL10, KMT2E, SRGAP2, TLCD2, LRIF1, MLEC, MYL6, EIF4B, SDC1, BDNF, SETDB1, LPIN1, IRF3, SIPA1L3, ABL1, TBC1D5,
CD58, MNAT1, ITCH, MRPS34, WEE1, ZNF451, HAVCR1, SOCS6, UBR1, NAT8, MYO10, CWC27, ARHGAP22, UQCR11, MAST4, GPRC5A, USP9X, MYO5C, SMYD3, ZNF75A, ELAVL1, LDHA, TM7SF3, PPM1H, PRKCQ,
TBC1D4, XPO6, ITM2B, FDFT1, TMEM127, ZNF839, PPP5C, CEP85, NR1H2, CDC42EP4, MGST2, OSGIN2, ATIC, RPLP1, MRTFA, CASK, UBE2H, EDF1, CNPY3, NBR1, CD81, CARMIL1, B4GALT5, ZRANB1, SMC6,
TRAK1, MLLT3, KIF13A, TAF3, HMGA1, ANXA2, PDE4B, TUFM, CDC37, MON2, TAF4, ATP11A, RBFOX3, PRNP, YWHAB, ATP2B1, SMOX, PHF3, CCDC93, PHB1, ALDH3A2, TMEM65, AGAP1, ATP1B1, CLPTM1,
RAPGEF1, AMN1, REEP3, RNF217, ETV5, TESC, MKLN1, BAZ2B, SCGB1D1, GLCE, ENO1, DRAP1, SUCLG2, NBAS, LRPPRC, GGH, SPECC1, CBX3, ZNF592, BSG, SUMF1, TAPBP, ALDH3B1, PDS5A, SLC7A5,
FAM219B, CCNY, TRMT112, HACD3, TOM1L1, LHFPL2, ENOSF1, SUSD1, ECT2, PTPRA, ARFGEF1, RPS6KA3, PCLO, MPST, TGM2, HNRNPR, FLII, TJP1, PROC, CNOT1, CPT1A, PRPF38B, GPX1, MTDH

Down-regulated or lower (500):
ABCB10, ABCC3, ABI2, ABL2, ACACA, ACBD5, ACTR3, ADGRG6, ADIPOR2, ADNP, AGFG1, AGPS, AGR2, AHCTF1, AK1, AKAP10, AKAP12, AKAP13, AKT3, ALCAM, ALG8, ANKH, ANKIB1, ANKRD17, ANP32B,
ANXA4, AOPEP, APPBP2, ARFGEF2, ARHGAP26, ARHGEF28, ARL15, ARNT2, ASAP1, ATE1, ATOSA, ATP10A, ATP2A2, ATP8B1, ATXN1, ATXN10, ATXN3, AURKB, AUTS2, AVL9, BAIAP2L1, BASP1, BBX, BCAS1, BCAS3,
BDP1, BICC1, BIRC6, BMPR1B, BRI3BP, BUB1, C5, CA12, CACNA1D, CALD1, CAPZB, CASTOR2, CBX5, CCDC125, CCDC57, CCNT2, CCT4, CCT5, CD55, CDK13, CDK8, CELF1, CENPF, CERS6, CFAP44,
CFH, CFLAR, CHCHD6, CHD1, CHST11, CKAP5, CLMN, CLNS1A, CNKSR3, CNOT4, CNTN1, CNTNAP3B, COBL, CP, CPEB4, CPLX2, CPNE4, CREB1, CREBBP, CRK, CRTC3, CSGALNACT1, CSNK2A2, CTCF, CTSL,
CUL3, CYB5B, CYP24A1, CYSTM1, DCAF7, DCBLD2, DCUN1D4, DDX56, DENND5B, DHDDS, DIP2C, DLG1, DNAAF9, DPP8, DSCAM, DSPP, DTNB, DYNC1H1, E2F6, EAPP, ECE1, EEA1, EEF1A1, EHBP1, EIF5B,
ELF2, ELMO1, ELOF1, EPRS1, EPS15, EPS8, ERC1, ERRFI1, ETNK1, ETV6, FAM107B, FAM114A1, FCHSD2, FGA, FGB, FGFR1, FILIP1, FLVCR1, FMN1, FMNL2, FN1, FNDC3A, FOCAD, FRAS1, FRYL,
GABPB2, GABRB3, GALNT2, GAPDH, GBE1, GCC2, GIPC1, GLYR1, GNPDA1, GOLPH3L, GOSR1, GPAT3, GPCPD1, GRAMD1A, GRID1, GSK3B, GTF2IRD1, H2AZ2, HACD2, HDAC8, HECTD4, HELZ, HERC1, HGD, HGSNAT,
HM13, HNRNPA3, HNRNPC, HSP90B1, HSPA5, IBTK, ICE2, IGF2BP1, IGF2R, IGSF11, IL6ST, IMMP2L, INTS10, INTS8, IQCJ-SCHIP1, IQGAP2, ITGB1, ITGB5, KANSL1, KAT6A, KDELR2, KDM3B, KDM5B, KIFC3, KLHDC10,
KMT5B, KRT7, KYNU, LANCL1, LAPTM4B, LARP1, LARP4B, LGR4, LIMCH1, LIMS1, LONRF2, LPCAT3, LPGAT1, LPP, LRRC23, LTBP1, MACROD2, MAML3, MAP2K4, MAP3K13, MAP3K2, MAP4K5, MARK3, MBTD1, MDM2,
MECP2, MED13, MEIS2, MESD, METAP2, METTL15, METTL16, MFF, MFHAS1, MFSD12, MGA, MIA3, MINDY2, MINK1, MIS18BP1, MLPH, MORF4L1, MPHOSPH9, MPZL1, MRPL13, MTCL2, MTHFD1L, MTMR3, MTPAP, MTRFR,
MTUS1, MUC5AC, MUC5B, MYADM, MYO19, MYO1D, MYO9A, NCAPD2, NCAPG2, NCKAP5, NCOA3, NCOR1, NCOR2, NEMF, NF1, NFAT5, NFIA, NOP58, NR1D2, NR3C1, NRP1, NSMCE2, NTN4, NTRK3, NUDCD3,
NUP155, NUP205, NUP98, OSBPL1A, PABPC1, PACS2, PAFAH1B1, PAPPA, PARN, PARP4, PATJ, PBX1, PCCA, PCDH9, PCED1B, PCGF5, PCM1, PCMTD1, PDE10A, PDE4D, PDE8A, PDIA6, PDLIM5, PDZD8, PFKP,
PHACTR4, PHC3, PHF21A, PHLPP1, PIGN, PLAUR, PLCB1, PLEKHA5, PM20D1, PPIG, PPP2CB, PPP2R3C, PPP4R1, PPP4R3A, PRAG1, PRKD2, PRKRA, PSD3, PSMB7, PSMD11, PSME3IP1, PSMF1, PTCD3, PTPN4, PTPRF,
PTPRG, PTPRS, QRICH1, RAB10, RAD23B, RAI14, RAP1GAP2, RASA2, RBCK1, RBM14-RBM4, RBM3, RBM39, RBM6, RC3H1, RCL1, REPS1, RERE, RFX2, RHOBTB1, RHOF, RHPN2, RIOK3, RIPK2, RNF43, RPL18,
RPL19, RPL27, RPL28, RPL30, RPL37, RPL37A, RPS11, RPS29, RPS6, RPS7, RRBP1, SCAF11, SCFD1, SCN9A, SEC31A, SEMA4B, SEPTIN6, SERPINA2, SERPINB1, SEZ6L2, SF3B1, SHANK2, SHPRH, SLA2, SLC12A2,
SLC22A3, SLC23A1, SLC25A37, SLC2A3, SLC35F5, SLC38A2, SLC4A7, SLTM, SMAD2, SMARCA4, SMC5, SMURF2, SND1, SNRPB, SNX5, SON, SPAG1, SPATS2, SPG11, SPPL2A, SPPL3, SPTBN4, SQSTM1, SRRM1, STK38,
STX8, SYNE2, TAF1, TAOK1, TASOR, TASP1, TBL1XR1, TBX18, TCF12, TCP11L1, TENM3, TENT4B, TFPI, TGFBI, TGFBR2, THOC2, THSD4, THSD7A, TLE5, TLK1, TM4SF1, TM9SF3, TMED9, TMEM117, TMEM164,
TNFRSF10B, TNRC6B, TOP1, TOP2B, TPD52, TPM2, TPM4, TPX2, TRA2A, TRA2B, TRAF3, TRAP1, TRIM33, TRIM37, TRIO, TRPM7, TSG101, TSPAN4, TTC17, TTC19, TUBGCP5, TXNRD1, UBA2, UBAP1, UBE2D2,
UBE2E2, UBE2G1, UBR4, UGGT1, UNC13B, UNK, URI1, USP15, USP3, USP34, USP36, USP8, UTP20, VAV2, VCAN, VIM, VPS13D, VPS8, VRK2, VSIG10, WAPL, WDFY2, WDR62, WTAP, WWOX,
XIAP, XPR1, XRCC6, XRN2, YTHDF3, YWHAE, ZBTB20, ZCCHC8, ZDHHC17, ZFAND3, ZFP36L2, ZMAT4, ZMYM5, ZNF207, ZNF280D, ZNF292, ZNF33A, ZNF346, ZNF518A, ZNF638, ZNF652, ZNF710, ZNRF3, ZSWIM6, ZZZ3
